Organism: Homo sapiens
Source: Harmonizome dataset CMAP Signatures of Differentially Expressed Genes for Small Molecules
Set type: small molecule perturbation
Association: gene-small molecule associations by differential expression of gene following small molecule perturbation
Measurement: gene expression by microarray

Increased expression (100):
- RAB11FIP3 (RAB11 family interacting protein 3)
- PPIL2 (peptidylprolyl isomerase like 2)
- ANK3 (ankyrin 3)
- BIN1 (bridging integrator 1)
- STS (steroid sulfatase)
- RELN (reelin)
- CENPO (centromere protein O)
- FUT6 (fucosyltransferase 6)
- ERICH1 (glutamate rich 1)
- GTPBP1 (GTP binding protein 1)
- OLFML2A (olfactomedin like 2A)
- MYO6 (myosin VI)
- NTSR1 (neurotensin receptor 1)
- KIF1C (kinesin family member 1C)
- SSX1 (SSX family member 1)
- IL1R1 (interleukin 1 receptor type 1)
- PCDH11Y (protocadherin 11 Y-linked)
- SUN1 (Sad1 and UNC84 domain containing 1)
- ZNF219 (zinc finger protein 219)
- RGS12 (regulator of G protein signaling 12)
- CABP2 (calcium binding protein 2)
- GNLY (granulysin)
- PLPPR3 (phospholipid phosphatase related 3)
- IFIT1 (interferon induced protein with tetratricopeptide repeats 1)
- SLC66A1 (solute carrier family 66 member 1)
- IL1R2 (interleukin 1 receptor type 2)
- EXO5 (exonuclease 5)
- RASAL2 (RAS protein activator like 2)
- IGHMBP2 (immunoglobulin mu DNA binding protein 2)
- ALDH3B1 (aldehyde dehydrogenase 3 family member B1)
- TNC (tenascin C)
- G6PC3 (glucose-6-phosphatase catalytic subunit 3)
- RBPMS (RNA binding protein, mRNA processing factor)
- MT1X (metallothionein 1X)
- HOXD10 (homeobox D10)
- ABI3BP (ABI family member 3 binding protein)
- FAM120C (family with sequence similarity 120 member C)
- PGAP1 (post-GPI attachment to proteins inositol deacylase 1)
- SRSF7 (serine and arginine rich splicing factor 7)
- KLK2 (kallikrein related peptidase 2)
- DICER1 (dicer 1, ribonuclease III)
- EPHX1 (epoxide hydrolase 1)
- NTRK3 (neurotrophic receptor tyrosine kinase 3)
- KCNAB1 (potassium voltage-gated channel subfamily A regulatory beta subunit 1)
- SV2A (synaptic vesicle glycoprotein 2A)
- CBX7 (chromobox 7)
- MT2A (metallothionein 2A)
- ACVR1B (activin A receptor type 1B)
- DPEP2 (dipeptidase 2)
- RPLP2 (ribosomal protein lateral stalk subunit P2)
- WNT1 (Wnt family member 1)
- MT1HL1 (metallothionein 1H like 1)
- TAOK2 (TAO kinase 2)
- MRC2 (mannose receptor C-type 2)
- GAREM1 (GRB2 associated regulator of MAPK1 subtype 1)
- CDS1 (CDP-diacylglycerol synthase 1)
- HOXC8 (homeobox C8)
- SIT1 (signaling threshold regulating transmembrane adaptor 1)
- MT1F (metallothionein 1F)
- SNAPC2 (small nuclear RNA activating complex polypeptide 2)
- ACSBG2 (acyl-CoA synthetase bubblegum family member 2)
- RAD52 (RAD52 DNA repair protein)
- PCK1 (phosphoenolpyruvate carboxykinase 1)
- NLGN1 (neuroligin 1)
- ABHD2 (abhydrolase domain containing 2, acylglycerol lipase)
- TFAP2A (transcription factor AP-2 alpha)
- MT1H (metallothionein 1H)
- CHN2 (chimerin 2)
- HPGD (15-hydroxyprostaglandin dehydrogenase)
- TMEM63A (transmembrane protein 63A)
- SLC35F5 (solute carrier family 35 member F5)
- HCG4 (HLA complex group 4)
- FPR1 (formyl peptide receptor 1)
- HSPB6 (heat shock protein family B (small) member 6)
- PID1 (phosphotyrosine interaction domain containing 1)
- MAGIX (MAGI family member, X-linked)
- IFITM1 (interferon induced transmembrane protein 1)
- LILRB3 (leukocyte immunoglobulin like receptor B3)
- ZC3H13 (zinc finger CCCH-type containing 13)
- GSK3A (glycogen synthase kinase 3 alpha)
- ZSCAN32 (zinc finger and SCAN domain containing 32)
- MGAT3 (beta-1,4-mannosyl-glycoprotein 4-beta-N-acetylglucosaminyltransferase)
- TNFAIP1 (TNF alpha induced protein 1)
- ABHD6 (abhydrolase domain containing 6, acylglycerol lipase)
- CBR3 (carbonyl reductase 3)
- MED16 (mediator complex subunit 16)
- TRAF4 (TNF receptor associated factor 4)
- OBSL1 (obscurin like cytoskeletal adaptor 1)
- ADORA3 (adenosine A3 receptor)
- SRRM2 (serine/arginine repetitive matrix 2)
- MT1G (metallothionein 1G)
- WDR25 (WD repeat domain 25)
- IFT140 (intraflagellar transport 140)
- NOL6 (nucleolar protein 6)
- SPAG8 (sperm associated antigen 8)
- FAM174B (family with sequence similarity 174 member B)
- SDC2 (syndecan 2)
- ALG12 (ALG12 alpha-1,6-mannosyltransferase)
- LTA (lymphotoxin alpha)
- SLC1A3 (solute carrier family 1 member 3)

Decreased expression (99):
A1CF, ABCC2, ACP3, AGPAT3, ANKH, AOPEP, ARG1, BEND5, BPHL, CACNB4, CAMK4, CCDC85C, CDHR2, CDO1, CELP, CEP170B, CES3, CHPF, CHST1, CLCA1, CNR2, COL9A2, COLQ, CPA2, CPNE7,
CPTP, CXCL8, DCSTAMP, DGKG, EXOSC1, FBXL7, FRMD1, FRS3, GALK1, GPR35, HAAO, HCAR3, HROB, IGLV1-44, IL22, INKA2, KCNN1, KLK5, KRTAP2-4, LAMP3, LBH, LOC390998, LOXL3, LTBP2, MAP3K7CL,
MAPK8IP1, MED31, MEFV, MX1, NBR2, NES, NMB, NNAT, NOL10, NUPR1, P2RY6, PCDHGB5, PLCD1, PLCL1, PLD3, POLH, POLL, PRKACG, PSG4, PSKH1, RANBP17, RBFOX1, RND1, RNF126P1, RPL23AP32,
RSPH14, SCN10A, SERPINI1, SLC22A14, SLC2A4, SLITRK5, ST7L, STAG3L4, STATH, STX11, TAS2R4, TMEM212, TUBA3C, TUBA4B, VHL, VPS33A, WDR62, WNT16, XKR8, ZNF132, ZNF528, ZNF549, ZNF695, ZNF74

Set: megestrol-3091
